Organism: Rattus norvegicus
Source: Enrichr library DrugMatrix
Set type: genes differentially expressed in rat or human cells and tissues after a compound
Resource: https://ntp.niehs.nih.gov/drugmatrix/

Up-regulated or higher (310):
Abi3bp, Abtb1, Acaa2, Acadl, Acadm, Acads, Acadvl, Acat1, Acsl1, Acss2, Actn2, Adamtsl4, Auh, Aldh6a1, Anapc5, Anp32e, Ap2m1, Apoe, Apoo, Araf, Arl2bp, Arrdc2, Atg101, Atp1b1, Atp5f1d,
Atp5mc2, Atp5mc3, Atp5po, Atp6v0b, Atp6v1f, Atp7b, Bag6, Bcas2, Bckdk, Bhlhe41, Bola1, Bsg, Btf3, C20h6orf136, Ca3, Card19, Ccdc47, Ccn2, Cd36, Cd63, Cdadc1, Cdc42, Cdc50a, Cebpd, Chac1,
Churc1, Cisd1, Ckm, Clns1a, Clpp, Cmbl, Coa5, Cops4, Cops9, Cox14, Cox19, Cox5a, Cox7a2l, Cryab, Csde1, Csrp3, Ctsf, Cuta, Decr1, Depp1, Dgat2, Dgcr6, Dnlz, Dpp7, Dync1li2,
Echs1, Egln1, Eif2s1, Eif3g, Eif5, Emc2, Entpd4, Ephx2, Exosc4, Fam89b, Fbxo6, Fhl1, Fmod, Fth1, Fundc1, Gbe1, Gda, Glul, Gnpat, Gpc1, Gpcpd1, Gpihbp1, Gstp1, Gyg1, Hadhb,
Herpud1, Hibadh, Higd2a, Hikeshi, Id1, Idh3g, Ifrd1, Iftap, Igfbp6, Il15, Immt, Ipo7, Isoc2b, Ivd, Jtb, Kgd4, Klc2, Klf15, Klf9, Klhdc3, Kmt2b, Lamtor1, Lamtor4, Ldhb, LOC494529,
LOC685883, LOC690109, Ltap1, Luc7l2, Lynx1, Macrod1, Maf1, Mat2b, Mcee, Mdh2, Med20, Mfge8, Mgmt, Micu2, Mknk1, Mrpl14, Mrpl16, Mrpl21, Mrpl28, Mrpl42, Mrpl43, Mrpl9, Mrps12, Mrps14, Mrps16,
Mrps33, Mrps7, Mss51, Mtmr2, Mtres1, Mustn1, Mybpc1, Myl11, Myl3, Mylk2, Myoc, Nap1l4, Ndufa3, Ndufb11, Ndufb5, Ndufb7, Ndufb8, Ndufs2, Ndufs6, Ndufs7, Ndufv2, Neu2, Nfe2l2, Cbfb, Nme2,
Nnt, Nol3, Nomo1, Nop53, Npm1, Nptxr, Nr1d2, Nudt4, Oxa1l, Pacc1, Pdk2, Pdlim1, Pdp1, Pecr, Per1, Pfdn5, Pfkfb1, Phlda3, Pkig, Plaat3, Plcg1, Plekhf1, Plpp7, Pmp22, Pmpca,
Pnpla2, Pole4, Polr2c, Ppargc1a, Ppp1ca, Ppp1r3c, Ppp2cb, Ppp3ca, Prdx1, Prdx2, Psenen, Psma5, Psma6, Psmb3, Psmb7, Psmc5, Psmd11, Psmd13, Psmd2, Psmd4, Ptp4a3, Pts, Rab5if, Rack1, Ran,
Rnf114, Rnps1, Rpl10, Rpl12, Rpl21, Rpl23, Rpl29, Rpl32, Rpl35a, Rpl6, Rps10, Rps11, Rps17, Rps20, Rps3a, Rps5, Rps6, Rps8, Rtn2, S100a4, Samm50, Sar1b, Scnm1, Sdhd, Selenof,
Selenoh, Selenow, Sertad1, Slc12a2, Slc25a20, Slc25a25, Slc25a30, Slc2a4, Slc48a1, Slc4a1ap, Sod2, Sparcl1, St3gal6, Stac3, Stard7, Stk10, Stmp1, Stxbp3, Suclg1, Tacr1, Tbca, Tbx1, Tcp1, Tgoln2, Thap3,
Thbs4, Timm17a, Timm21, Timm23, Timp4, Tmem11, Tmem256, Tmem50a, Tmem65, Tmem80, Tmod4, Tmt1a, Tnc, Tnni2, Tob2, Trak2, Trim72, Tsc22d1, Tubb5, Txn1, Ube2b, Ube2g1, Ubl3, Uqcc2, Uqcrc2,
Use1, Usp2, Vamp5, Wdr18, Ybx3, Ypel3, Zc3h15-ps3, Zfp36, Zfp541, Zfx

Down-regulated or lower (290):
Hsbp1, Cfl1, Tmem248, Ddit4l, Tmem147, Nid2, Mybph, Ehd2, Stat3, Tmed9, Kcna2, Rnpep, Gamt, Lsm14a, Serbp1, Marchf6, Dhrs11, Mgat3, Nfib, Bola3, Col6a1, Tnfrsf12a, Rpsa, Mast4, Nlgn2,
Camk2b, Pgk1, Tppp3, Park7, Akt1, Myf6, Rarres2, Ucp3, Myh9, Wdr77, Pofut2, Vps51, Tjap1, Larp4b, Gdi2, Ibsp, Cpeb4, Dnaja2, Dstn, Ldlr, Ankrd9, Rhot1, Ywhah, Mmp2, Pgp,
Dusp3, Cdh13, Psme2, Myadm, Retsat, Adgre5, Mrpl45, Ppm1a, Pmvk, Pnrc1, LOC120101643, Schip1, Col14a1, Prxl2b, Banf1, Slc38a2, Flna, Nrep, Prkar2a, Acsl3, Bmal1, Oxnad1, Klhl5, Ankrd10, Col4a1,
Dyrk2, Fcna, Dusp7, Ccng1, Tpt1, Col4a5, Dusp8, Irf2bpl, Myadml2, Ndufb10, Rab21, Fitm1, Vdac2, Wsb2, Hmgn3, Rab11fip5, Eln, Ghdc, Casq1, Bzw1, Dffa, Stmn1, Tubb4b, Ptpn11, Atp5f1a,
Dynlt3, Akr1b1, Copg1, Prr13, Cacng1, Col6a3, Igfbp5, Arf4, Map2k1, Uba2, Ampd1, Uqcrh, Mypn, Herc3, Pccb, Tceal8, Six1, Mlip, C1qc, Pacsin3, Med1, Mrfap1, Popdc2, Ldha, Tigar,
Lmod2, Lamp1, Pabir1, Ctbp1, Tagln2, Hspb6, Arl8b, Marcks, Sec22b, Ndufa5, RGD1561181, Cavin3, Dnpep, LOC100125365, Cxxc5, Sypl1, Mfn2, Ldb3, Trim35, Smtnl2, G0s2, Zfp142, Mrps35, Glod5, Pdlim3,
Cox8b, Alpk3, Rps15, Phkg1, Col5a3, Tagln, Tmod1, Hnrnpm, Htra3, Gask1b, C13h1orf115, Rpp14, Rrad, Cept1, Tuba1b, Mybpc2, Prepl, Anxa1, Tspan3, Sparc, Stbd1, Rnf217, Ola1, Fam98a, Slc25a4,
Rpl39, Postn, Slc37a4, Dlat, Dennd5a, Echdc1, Ak3, Calm2, Fam120a, Actn3, Calm3, Gadd45a, Psma1, Spop, Cox18, Hacd1, Atp5mc1, Cav3, Popdc1, Abcf2, Pdk4, Tmem38a, Txnip, Maf, Mfap5,
Ssr2, Hhatl, Cul3, Gypc, Rnf10, Rtl8a, Sh3bgr, Pdgfrl, Pcolce, Ccdc80, Tpm4, Tmem38b, Emc6, Dcn, Chst10, Pgm1, Mtarc2, Arid2, Tgm2, Slc16a3, Arl6ip5, Fkbp1a, Pcbp1, Rpl10a, Dhrs7c,
Sptbn1, Pdia3, Vdac3, Spcs3, Cacna2d1, Ipo13, Ahdc1, Sars1, Dlgap4, Sox18, Xirp1, Itgb1, Cdkn1c, Hspb8, Lrrfip1, Adora3, Ldhal1, Dapk1, Tardbp, Agl, Klc1, Fermt2, Csrp1, Vegfa, Gng3,
Retreg1, Vwf, Vash2, Kmt5a, Cav1, Ltbp4, Ccl6, Hmga2, Hcfc1r1, Map3k12, Tsc22d4, Nek7, Col5a1, Tmed2, Ppp3r1, Bin1, Myh11, Uso1, Hspa8, Fem1b, Cox6a2, Tfrc, Zfp36l1, Tpm1, Ankfy1,
Trim63, Macir, Cycs, Itm2c, Atic, Dot1l, Rnasek, Ttn, Anxa5, Vim, Acta2, Apln, Atp5f1c, Tsen34, Btbd1

Set: Gemfibrozil-700 mg/kg in Corn Oil-Rat-Skeletal muscle-3d
